Organism: Homo sapiens
Source: Enrichr library LINCS L1000 Chem Pert
Set type: genes differentially expressed after treatment with a drug or compound
Resource: https://clue.io/

Up-regulated or higher (23):
- GJB3 (gap junction protein beta 3)
- CEP76 (centrosomal protein 76)
- MLNR (motilin receptor)
- CTRB2 (chymotrypsinogen B2)
- KLHL26 (kelch like family member 26)
- DNMT1 (DNA methyltransferase 1)
- PTK2B (protein tyrosine kinase 2 beta)
- DCAF11 (DDB1 and CUL4 associated factor 11)
- ULK2 (unc-51 like autophagy activating kinase 2)
- LOC644450
- TUBB6 (tubulin beta 6 class V)
- ARHGAP35 (Rho GTPase activating protein 35)
- APEH (acylaminoacyl-peptide hydrolase)
- AP3S2 (adaptor related protein complex 3 subunit sigma 2)
- CCR3 (C-C motif chemokine receptor 3)
- AK2 (adenylate kinase 2)
- CLN5 (CLN5 lysosomal BMP synthase)
- DICER1 (dicer 1, ribonuclease III)
- SFRP1 (secreted frizzled related protein 1)
- IGSF3 (immunoglobulin superfamily member 3)
- EPB41L1 (erythrocyte membrane protein band 4.1 like 1)
- CASKIN2 (CASK interacting protein 2)
- BTN3A3 (butyrophilin subfamily 3 member A3)

Down-regulated or lower (10):
AP1M2, ARID5B, ATP6V0A4, CASP6, CD164, ETF1, GOLGB1, IL6ST, KIF2C, OAZ2

Gene set: CPC020 PC3 6H-BRD-K73819439-10.0
